Organism: Homo sapiens
Source: Harmonizome dataset LINCS L1000 CMAP Signatures of Differentially Expressed Genes for Small Molecules
Set type: small molecule perturbation
Association: gene-small molecule associations by differential expression of gene following small molecule perturbation
Measurement: gene expression by L1000 assay

Increased expression (60):
BHLHE41, COL11A1, FHL1, EGFL6, TNFSF4, SFTPC, DHDDS, APOLD1, SFTPB, TFF3, OPN3, NQO1, CDH1, CBS, SFTPA2, MATN2, F3, LAMP3, SESN1, DDX17, GCH1, LTBP1, BTG2, STC2, CD24,
CLU, TIMP4, FOLR1, EGR1, EGR2, DLK1, 1060P11.3, PRSS21, TWIST1, TDO2, NID2, TNFRSF11B, SEMA3C, SPINT2, EREG, LPL, RRBP1, RCAN1, PER1, EIF5A, ZNF331, AUTS2, MOXD1, AQP1, GREM1,
HACD2, LEF1, DHRS2, SCG5, CNPY3, MGLL, PCK1, EGR3, TRIM22, TPD52L1

Decreased expression (47):
CAST, CCNB1, CCP110, CEBPB, CIAPIN1, CNDP2, COPS7A, CPNE1, CRABP2, CREG1, DPYSL2, EEF1A2, EFNA1, FIS1, GABRP, ITGB1BP1, KIF20A, KPNA2, LGALS1, LOC100505650, MAGEA3, MAGEA6, METTL9, MRPS2, NR2F2,
PACSIN2, PCSK1N, PLK1, PLK2, PROM1, PWP1, QPCT, RAI14, RFC5, RNF128, RTN2, SCAND1, SEZ6L2, TCF7L2, TFPI, TM4SF1, TMEM176B, TOP2A, UBE2S, UBR7, VCAN, ZFP36L2

Set: BRD-K33106058_-666_A375_6.0_h_10.0_um
